RP11-220I1.1-ASO_G0233137_02-DEGs
Homo sapiens, Enrichr library FANTOM6 lncRNA KD DEGs

Set type: genes differentially expressed after knockdown, knockout, mutation or overexpression of the named gene
Resource: https://fantom.gsc.riken.jp/6/

Up-regulated or higher (51):
- AIFM2 (AIF family member 2, ferroptosis suppressor)
- WWC3 (WWC family member 3)
- ACBD7 (acyl-CoA binding domain containing 7)
- PIR (pirin)
- ADAMTS7P4 (ADAMTS7 pseudogene 4)
- TGFBRAP1 (transforming growth factor beta receptor associated protein 1)
- EIF4E3 (eukaryotic translation initiation factor 4E family member 3)
- AZIN2 (antizyme inhibitor 2)
- DYNC1I1 (dynein cytoplasmic 1 intermediate chain 1)
- RHBDD3 (rhomboid domain containing 3)
- FST (follistatin)
- NAPRT (nicotinate phosphoribosyltransferase)
- RASSF7 (Ras association domain family member 7)
- DNAAF19 (dynein axonemal assembly factor 19)
- KLHL24 (kelch like family member 24)
- HSPB3 (heat shock protein family B (small) member 3)
- KRTAP2-3 (keratin associated protein 2-3)
- HTATIP2 (HIV-1 Tat interactive protein 2)
- SURF1 (SURF1 cytochrome c oxidase assembly factor)
- TAMALIN (trafficking regulator and scaffold protein tamalin)
- SCARB1 (scavenger receptor class B member 1)
- LOC100130207 (uncharacterized LOC100130207)
- PNPLA3 (patatin like domain 3, 1-acylglycerol-3-phosphate O-acyltransferase)
- AHNAK2 (AHNAK nucleoprotein 2)
- TM7SF2 (transmembrane 7 superfamily member 2)
- KIAA0930 (KIAA0930)
- L1CAM (L1 cell adhesion molecule)
- KCNAB2 (potassium voltage-gated channel subfamily A regulatory beta subunit 2)
- CLU (clusterin)
- ISL1 (ISL LIM homeobox 1)
- GNPDA1 (glucosamine-6-phosphate deaminase 1)
- FAM187A (family with sequence similarity 187 member A)
- ZFAND2A-DT (ZFAND2A divergent transcript)
- DTWD2 (DTW motif tRNA-uridine aminocarboxypropyltransferase 2)
- MIR152 (microRNA 152)
- GAS6-DT (GAS6 divergent transcript)
- LINC00452 (long independently transcribed non-coding RNA 452)
- PLD6 (phospholipase D family member 6)
- ALDH1A2 (aldehyde dehydrogenase 1 family member A2)
- SETDB2 (SET domain bifurcated histone lysine methyltransferase 2)
- CPA4 (carboxypeptidase A4)
- CFAP300 (cilia and flagella associated protein 300)
- MLLT11 (MLLT11 transcription factor 7 cofactor)
- PCYT2 (phosphate cytidylyltransferase 2, ethanolamine)
- CSDC2 (cold shock domain containing C2)
- FAM219A (family with sequence similarity 219 member A)
- BHMT2 (betaine--homocysteine S-methyltransferase 2)
- AMZ2P1 (AMZ2 pseudogene 1)
- HSPB8 (heat shock protein family B (small) member 8)
- ORAI3 (ORAI calcium release-activated calcium modulator 3)
- B4GALNT1 (beta-1,4-N-acetyl-galactosaminyltransferase 1)

Down-regulated or lower (140):
- ABLIM1 (actin binding LIM protein 1)
- ADAMTS6 (ADAM metallopeptidase with thrombospondin type 1 motif 6)
- AFTPH (aftiphilin)
- AHR (aryl hydrocarbon receptor)
- AMD1 (adenosylmethionine decarboxylase 1)
- AOX1 (aldehyde oxidase 1)
- ARL13B (ARF like GTPase 13B)
- ARL5AP3 (ARL5A pseudogene 3)
- AUTS2 (activator of transcription and developmental regulator AUTS2)
- BICC1 (BicC family RNA binding protein 1)
- BUB1 (BUB1 mitotic checkpoint serine/threonine kinase)
- CASK (calcium/calmodulin dependent serine protein kinase)
- CENPK (centromere protein K)
- CEP20 (centrosomal protein 20)
- CEP85L (centrosomal protein 85L)
- CKAP2L (cytoskeleton associated protein 2L)
- CLMP (CXADR like cell adhesion molecule)
- COPS2 (COP9 signalosome subunit 2)
- CPED1 (cadherin like and PC-esterase domain containing 1)
- CXCL12 (C-X-C motif chemokine ligand 12)
- CXCL8 (C-X-C motif chemokine ligand 8)
- DIRAS3 (DIRAS family GTPase 3)
- DLEU7-AS1 (DLEU7 antisense RNA 1)
- DNAJB4 (DnaJ heat shock protein family (Hsp40) member B4)
- ELOVL2 (ELOVL fatty acid elongase 2)
- EPAS1 (endothelial PAS domain protein 1)
- ERGIC2 (ERGIC and golgi 2)
- EXOSC9 (exosome component 9)
- FAM171B (family with sequence similarity 171 member B)
- FAP (fibroblast activation protein alpha)
- FASTKD2 (FASTK mitochondrial RNA regulator 2)
- FEZ2 (fasciculation and elongation protein zeta 2)
- FTSJ1 (FtsJ RNA 2'-O-methyltransferase 1)
- FURIN (furin, paired basic amino acid cleaving enzyme)
- GAB1 (GRB2 associated binding protein 1)
- GALNT18 (polypeptide N-acetylgalactosaminyltransferase 18)
- GINS4 (GINS complex subunit 4)
- GLCE (glucuronic acid epimerase)
- GLIPR1 (GLI pathogenesis related 1)
- GSTCD (glutathione S-transferase C-terminal domain containing)
- H2AC6 (H2A clustered histone 6)
- HAS2 (hyaluronan synthase 2)
- HAT1 (histone acetyltransferase 1)
- HDX (highly divergent homeobox)
- HGF (hepatocyte growth factor)
- HLX (H2.0 like homeobox)
- HSD17B11 (hydroxysteroid 17-beta dehydrogenase 11)
- HSPA13 (heat shock protein family A (Hsp70) member 13)
- HSPA1A (heat shock protein family A (Hsp70) member 1A)
- IER5L (immediate early response 5 like)
- ITGB3 (integrin subunit beta 3)
- ITGB3BP (integrin subunit beta 3 binding protein)
- IWS1 (interacts with SUPT6H, CTD assembly factor 1)
- KCNK2 (potassium two pore domain channel subfamily K member 2)
- KIF18A (kinesin family member 18A)
- KIF20B (kinesin family member 20B)
- KIF2C (kinesin family member 2C)
- KITLG (KIT ligand)
- LIN7A (lin-7 cell polarity scaffold A)
- LINC01089 (long independently transcribed non-coding RNA 1089)
- LNPK (lunapark, ER junction formation factor)
- LRWD1 (leucine rich repeats and WD repeat domain containing 1)
- LTBP1 (latent transforming growth factor beta binding protein 1)
- LURAP1L (leucine rich adaptor protein 1 like)
- LY96 (lymphocyte antigen 96)
- MCM8 (minichromosome maintenance 8 homologous recombination repair factor)
- MIR31HG (MIR31 host gene)
- MOCS2 (molybdenum cofactor synthesis 2)
- MRTO4 (MRT4 homolog, ribosome maturation factor)
- NCAM1 (neural cell adhesion molecule 1)
- NDC1 (NDC1 transmembrane nucleoporin)
- NEK2 (NIMA related kinase 2)
- NIPBL (NIPBL cohesin loading factor)
- NOTCH2 (notch receptor 2)
- NPAT (nuclear protein, coactivator of histone transcription)
- NR2C2AP (nuclear receptor 2C2 associated protein)
- NUAK2 (NUAK family kinase 2)
- OBI1 (ORC ubiquitin ligase 1)
- PCDHGA11 (protocadherin gamma subfamily A, 11)
- PHTF2 (putative homeodomain transcription factor 2)
- PIMREG (PICALM interacting mitotic regulator)
- PLEC (plectin)
- PRIM1 (DNA primase subunit 1)
- PRORP (protein only RNase P catalytic subunit)
- PRSS3 (serine protease 3)
- PSMD14 (proteasome 26S subunit, non-ATPase 14)
- RABGGTB (Rab geranylgeranyltransferase subunit beta)
- RAD18 (RAD18 E3 ubiquitin protein ligase)
- RAD54B (RAD54 homolog B)
- RASSF8 (Ras association domain family member 8)
- RCAN1 (regulator of calcineurin 1)
- REXO5 (RNA exonuclease 5)
- RFX8 (regulatory factor X8)
- RNLS (renalase, FAD dependent amine oxidase)
- RNU2-17P (RNA, U2 small nuclear 17, pseudogene)
- RNU4ATAC (RNA, U4atac small nuclear)
- RNU5A-8P (RNA, U5A small nuclear 8, pseudogene)
- RNU5E-1 (RNA, U5E small nuclear 1)
- RNU5E-6P (RNA, U5E small nuclear 6, pseudogene)
- RNVU1-6 (RNA, variant U1 small nuclear 6)
- RPS25 (ribosomal protein S25)
- RRN3 (RNA polymerase I transcription factor RRN3)
- RTTN (rotatin)
- SAMD1 (sterile alpha motif domain containing 1)
- SAMD9 (sterile alpha motif domain containing 9)
- SCD5 (stearoyl-CoA desaturase 5)
- SCOC (short coiled-coil protein)
- SCUBE3 (signal peptide, CUB domain and EGF like domain containing 3)
- SEC24D (SEC24 homolog D, COPII component)
- SEMA3A (semaphorin 3A)
- SERPINE1 (serpin family E member 1)
- SIPA1L1 (signal induced proliferation associated 1 like 1)
- SLC12A9 (solute carrier family 12 member 9)
- SLC38A12 (solute carrier family 38 member 12)
- SLC38A4 (solute carrier family 38 member 4)
- SLC39A10 (solute carrier family 39 member 10)
- SP140L (SP140 like nuclear body protein)
- SPDL1 (spindle apparatus coiled-coil protein 1)
- SRGAP1 (SLIT-ROBO Rho GTPase activating protein 1)
- SRPX (sushi repeat containing protein X-linked)
- SRRD (SRR1 domain containing)
- STX18 (syntaxin 18)
- TBX2-AS1 (TBX2 antisense RNA 1)
- TENT2 (terminal nucleotidyltransferase 2)
- TENT5C (terminal nucleotidyltransferase 5C)
- TFPI (tissue factor pathway inhibitor)
- TMEM158 (transmembrane protein 158)
- TNIK (TRAF2 and NCK interacting kinase)
- TSLIG3B (tRNA splicing ligase complex subunit 3B)
- TTK (TTK protein kinase)
- UBLCP1 (ubiquitin like domain containing CTD phosphatase 1)
- UBR2 (ubiquitin protein ligase E3 component n-recognin 2)
- USP14 (ubiquitin specific peptidase 14)
- VEPH1 (ventricular zone expressed PH domain containing 1)
- WRAP53 (WD repeat containing antisense to TP53)
- ZFHX4 (zinc finger homeobox 4)
- ZGRF1 (zinc finger GRF-type containing 1)
- ZNF385D (zinc finger protein 385D)
- ZNF436 (zinc finger protein 436)
- ZNF726 (zinc finger protein 726)
